CPC004 HCC515 6H-nsc 663284-10.0
Homo sapiens, Enrichr library LINCS L1000 Chem Pert

Set type: genes differentially expressed after treatment with a drug or compound
Resource: https://clue.io/

Up-regulated or higher (188):
SIRT3 CDV3 FAIM CACNA1B EZH2 HEBP1 ABCF2 FOXC2 MPIG6B EIF4E2 ATP11A PPIL2 IER3 ZNF83 LYRM1 BNC2 GPR22 SH3BP5 ANKRA2 C5 ARID5B ARHGAP22 CHMP1B NOTCH1 EPHX2
DUSP5 HLTF NABP1 ZNF821 CD44 ADCYAP1 CCR9 CD2BP2 ALDH3A2 CACNG5 ALDOB UTP25 COPZ2 ABCD3 ATP1A1 NOSIP CD84 AMDHD2 ASRGL1 REG1CP TLCD3A CRKL GALNS ITPR1 ATP2A3
ERGIC3 EN1 ABCA4 UBE2C GHR CCL25 NIT1 CORIN PARD3 CLDN7 FZD3 KIF18B ABRAXAS2 KCNJ12 RHOV PTPRF EIF4EBP2 ZWINT HSP90B1 ARHGAP33 CREB3L1 ZNF586 CFH GPATCH1 NPC1
ARL6IP1 OR10H2 IKBKE COLGALT2 PTK2B CPD ARHGAP35 DDX28 KLHL21 BCLAF1 POLD4 DPT TMEM97 IGHM ETV2 ARFGAP1 PAX4 KNL1 HNRNPA3 C2orf42 DERA CELF2 C11orf71 OGFOD3 LAP3
DNAAF2 GTF2H3 HDGFL3 TWF2 UTP14A DPM2 TRIM13 ITGA4 FLJ42627 AQP1 ATP6V0E1 FSCN1 RAD51C CCDC59 APOE PHGDH CAST PLCE1 ZNF91 HNRNPAB GRN ANXA4 ATP2B4 SYNGR3 GPR107
ZNF287 BBX HEMK1 ESR1 AASS FNBP1 CCDC144A UBQLN2 ITM2B ZC3H7B CNTN1 HDC PAGR1 GAPDH DICER1 AKR1B1 HOMER2 KIFBP CALU GRIK2 ADCY2 CNPY2 RAP1GAP IGFBP1 CDH3
HSD17B11 FBXL12 CACNG4 BSPRY HSPH1 LOXL3 JPT2 AKAP8L AP2S1 AK2 GTF2E2 NREP REEP5 CALM3 KXD1 CEP76 MELK ZWILCH STIMATE SMYD3 CDC40 CASQ1 TMCO1 DGCR11 FAM149B1
TBC1D1 PRCP GLP2R CHD8 HLF BAP1 CCKBR ARHGEF3 ATP2B3 KIF5C BFSP2 ADH5 HNF4G

Down-regulated or lower (97):
EFHD1 EIF5A KRTAP9-9 ZZZ3 ALDOA CCDC40 CLPP BID L1CAM PKLR CACNB1 HBB MTCL1 ZNRF4 GABRR2 ZNF274 CLOCK AOX1 ZZEF1 L1TD1 IFNA14 ZSCAN16 ZNF787 ZNHIT1 DCPS
CLUL1 HAT1 SPICE1 NALF2 YME1L1 CCDC33 CTTN ZNF84 ABCC8 EGFR BHMT2 LINC01565 RGS10 ZNHIT3 EHBP1 CTRB2 STAT5B COL6A2 API5 CLEC1B ZNF783 LSR NRTN ACOT7 ESRRG
PUF60 IL16 DNPH1 ZNF839 GPD2 ALDH9A1 MKNK1 ITGB5 HLA-DMA BMP3 GSTZ1 CSGALNACT2 MFSD1 ZNHIT2 ZSCAN12 ZPBP ADK GLRX GPRASP3 YRDC FUBP1 CLEC7A POLR1HASP ARHGAP33 ZNF93
HS3ST1 ZNHIT6 NRF1 KNOP1 DHRS2 ZYX TLE1 ZNF79 ZRSR2 ZP2 ADRA1A DAXX DCP1A EHD1 RLBP1 FZD2 CHL1 NRSN2 NPEPL1 KIF14 PUM2 ADCY3
